# LJP008 A375 24H-CTB-10

Organism: Homo sapiens
Source: Enrichr library LINCS L1000 Chem Pert
Set type: genes differentially expressed after treatment with a drug or compound
Resource: https://clue.io/

Up-regulated or higher (23):
ACBD3, ADD3, BZW2, CALM3, CEMIP2, EPHA3, FDX1, GPNMB, HOMER1, LPAR2, MBOAT7, NRN1, PTN, RNF128, SLC1A4, SMAD3, SORD, TFAP2B, TGIF1, TIPARP, TMEM47, VDAC1, XIST

Down-regulated or lower (51):
AHNAK2, ARHGEF40, ASCL1, ASRGL1, C3, CDA, CDC42, CKB, CLDN10, CMAHP, COL15A1, COL5A1, CRISP3, CSTA, DNMT3A, EFEMP1, EMX2, FADS1, FKBP1B, FOLR1, GABRE, GJA1, H1-2, KRT15, LTF,
MAL, MAP4K4, MARCKS, MEIS1, MFAP5, MOK, MUC16, OAT, PEG10, PI3, PON3, PPL, RGS2, S100A8, S100A9, SCGB2A1, SGK1, SHB, SLC11A2, SLC26A3, SLPI, SPON1, SPRY1, TCIM, TFPI2,
WFDC2
